# CACNB3

Organism: Homo sapiens
Source: Harmonizome dataset LINCS L1000 CMAP CRISPR Knockout Consensus Signatures
Set type: gene perturbation
Association: gene-gene associations by differential expression of gene A following perturbation of gene B
Measurement: gene expression by L1000 assay

calcium channel, voltage-dependent, beta 3 subunit. This gene encodes a regulatory beta subunit of the voltage-dependent calcium channel. Beta subunits are composed of five domains, which contribute to the regulation of surface expression and gating of calcium channels and may also play a role in the regulation of transcription factors and calcium transport. [provided by RefSeq, Oct 2011] (NCBI Entrez Gene Database, 784)

Increased expression (249):
RPS4Y1, HS2ST1, SFRP1, SPOCK1, PEG10, HSPB1, MT1X, SRPX, CHPT1, MAGEA3, EIF1AY, FUCA1, ZFP36L2, CARMIL1, PRKCA, PDCD4, CSGALNACT1, AKR1B10, IGFBP5, MT1G, ALDH1A1, CRYBG1, TUBB2A, ARG2, DLK1,
KRT15, EAF2, CADM1, PRAME, MT1HL1, SLC3A1, CD74, BMP4, MT1H, CETN2, KDM5D, VNN1, FXYD2, ARHGEF3, TXNIP, RAB13, ALDOB, MT2A, POU2AF1, LAMB1, TMT1A, DNMBP, MAOA, CXCL14, HLA-DRA,
KCNJ16, DCXR, ACP3, CAMK2N1, SULT1C2, IGFBP1, CCN2, DEFA5, BLNK, EPS8, EFHC1, DAXX, ETFB, IL6ST, S100A7, KRT81, CYP1B1, SMS, PTBP2, IFT57, SOAT1, FGFR3, GLDC, ANPEP, ISG20,
GLUD1, RHOB, CHKB, HLA-DPA1, SPATA2L, MAN1A1, CNOT4, PDLIM4, NEDD9, GPM6B, CTSC, TMEM135, KCNN4, OSBPL10, SLC47A1, SAT1, MAOB, ADAMDEC1, GARS1, TGFBR2, MAGEA12, DKK1, CREB3L2, TKTL1, MT1F,
RBKS, CD9, ECI2, DCBLD2, DEFB1, ABHD14A, TM4SF20, KRT14, CYBRD1, MMRN1, CD27, ACKR1, MAN1C1, NPC2, CXCL1, SGCE, RCAN1, ZDHHC6, HPCAL1, TRIOBP, NPY, MAL, PLCB1, PDE2A, TXNDC9,
HSD11B2, WWTR1, FKBP5, SESN1, HMGCS1, MRPL40, AKR7A2, REG1A, MGP, CEBPA, NFIB, SMARCA1, TM4SF1, HLA-DRB1, TYRP1, EAPP, RAB20, ALDH2, TMX4, NDRG1, TMEM106B, DEPTOR, PEX5, MRTFB, TM4SF4,
PTPN4, PMEL, CRISPLD2, COPS7A, CHST7, AGA, BACE2, PCP4, ATP6V1D, DCT, COCH, SMPDL3A, XPO7, QPCT, CD38, IGSF3, BTK, IFT52, KYNU, SERPINE2, DEFA6, BABAM2, ADGRG6, TIMM9, LPIN1,
PPP2R3C, WASHC4, FBXO11, GLB1L2, SSX2IP, TRPS1, RBPMS, SOCS2, MICALL1, ITGAE, TBC1D1, JAG1, IL1R1, APOD, BUB3, NMU, NID1, ANO10, CTSB, FCGBP, CLMN, PDK4, VIPAS39, DHRS11, XPNPEP2,
ADPRM, RARRES1, LAGE3, HDDC2, ACSL4, OFD1, PRPS2, PSMB3, HEPH, AKT3, TACC2, ARL4A, TLK1, LORICRIN, TYR, GNG7, CSRP3, ABCC3, CRIPT, CRYBG3, MDFIC, CCDC28A, SLC6A8, PAEP, SMCO4,
LRP4, ITPK1, P2RX5, SLC25A1, MRPL33, FABP1, DIO2, GSTM3, COL18A1, GCFC2, SH3TC1, ESD, KRT5, MT1E, C1orf115, ZNF266, DDHD2, MID1, AGPAT5, PTCH1, LIPT1, DIRAS3, C2CD5, GALC

Decreased expression (249):
DNAJA3 FIS1 CEACAM6 CA2 SCGB2A1 ADO LY6E XIC GUSBP3 ACKR3 SOX11 MNDA G0S2 RTN2 TNNT1 CHI3L1 NPIPB3 STK10 TTN NPY1R ITGAM EEF1A2 EGR2 PGAM1 AZGP1
STC2 TNNC1 TAGLN SLC38A2 RET SCGB1D2 FABP4 ARID4A TIMP3 AUTS2 CLC FNBP1 PCLAF MB CEACAM5 IFI27 MNAT1 HSPB8 ZFPM2 ISG15 EGFL6 MMP1 TNFAIP6 DDX21 IL1RN
ANXA3 LGR5 PDLIM3 MBL2 AQP9 IFIT1 KLHL41 COL3A1 SFRP4 SLPI FGL2 CLEC7A GGH C1orf56 NCF2 BEX3 CD14 KRT7 SLC4A4 ZBTB20 HOPX CDV3 SMAD7 LYN MUC16
DCN TYROBP RSAD2 OPHN1 TFRC PDLIM5 RHOBTB3 CLIC5 COXFA4L2 ATP1A2 CLDN7 SCGB2A2 ACTN2 SLN ANXA6 STK38 EIF4H CHAC1 REEP1 PPBP CKM ZNF264 GNAS TPBG MBOAT7
S100A8 SERPINA1 CFB HBD CYP4B1 CXCL10 PTPRC SLC38A1 NAP1L4 TNNI1 GTPBP2 S100A12 GINS1 TSPAN13 ELANE COL10A1 GREM1 RGL1 CYB5R2 C5AR1 ZNF160 FZD10 ABHD17A GPR37 SOD2
PRR11 MYL1 PSG5 S100A9 PCDH17 TRIP6 FCN1 KCNE4 ABCA2 ITGB2 KRT19 STX3 MMP9 S100P ACTC1 CLDN4 ESRP1 IFITM1 PLPP2 GTF2H3 MSLN IFI44L KIF1A IL32 H2AZ1
KCND3 RXYLT1 ADAM8 TMPRSS4 PAM16 SPON1 SMPX CX3CR1 PCSK6 ZNF224 DNAJB6 LYPD1 ZKSCAN1 LDHA DAPK1 PRDX2 CYB5A LIMCH1 FCGR3B ASNS JCAD MECOM PTPRE FILIP1L XAF1
PTP4A3 KIF5B ITGA4 FPR1 NR4A2 MAPK6 TENT5A CACNA2D2 TMBIM6 THBS4 CYP2J2 FBXW12 MYL2 CILP FMO3 TPM4 WARS1 VCL PSMA7 PLEK FXYD3 SPRY2 SIX1 MPHOSPH8 PSTPIP2
PLK2 ATP8B1 TIMP1 MYBPC2 MEOX2 CRK DEFA4 PKP2 SLC39A6 NAMPT RUFY3 TMEM63A SCD5 ABCA8 KLK6 PFKP ESR1 ECM2 ADAMTSL3 NFATC3 CYBB ADH1C PDE4DIP TRIO LECT2
HCRTR1 KIF2A CCND2 TNFAIP2 WDR7 COL16A1 ASPN ARPP19 CUX1 CCZ1B BEX1 TASOR2 IFIT3 ABHD18 NRBF2 PXDN TSC22D2 HSD11B1 HSPA5 GBP1 ZNF721 CDH11 KRT23 MPPED2

Link: https://ncbi.nlm.nih.gov/gene/784
